# Regulators of reprogramming and differentiation in primary cultured fibroblast, Reprogramming conditions (5% O2, 2 μM SB431542/Alk5i)

Organism: Mus musculus
Source: BioGRID ORCS
Library: Mouse improved genome-wide library v2 (CRISPRn, knockout, Cas9)
Format: Pool, phenotype screen
Genes scored: 18424
Analysis: MaGeCK
Hit criterion: Score.1 (Depletion-Enrichment (DE) score) > 3.0
Study: Yu JSL (2019), PMID 30932271

Authors screened Cas9 expressing primary cultured mouse cardiac fibroblasts for genes effecting the reprogramming of differentiated fibroblasts into multi-potent progenitor cells using the progenitor cell marker Nkx2-5 as a reporter|Authors used a MaGeCK derived p-values to generate a depletion-enrichment (DE) score for each gene. A positive DE score indicates that loss of that particular gene is advantageous for reprogramming.

Hits (14):
- Tcap (titin-cap): Depletion-Enrichment (DE) score 4.12
- Actc1 (actin, alpha, cardiac muscle 1): Depletion-Enrichment (DE) score 4
- Dmap1 (DNA methyltransferase 1-associated protein 1): Depletion-Enrichment (DE) score 3.96
- Riok2 (RIO kinase 2): Depletion-Enrichment (DE) score 3.85
- Ebi3 (Epstein-Barr virus induced gene 3): Depletion-Enrichment (DE) score 3.72
- Haus6 (HAUS augmin-like complex, subunit 6): Depletion-Enrichment (DE) score 3.44
- Lin54 (lin-54 DREAM MuvB core complex component): Depletion-Enrichment (DE) score 3.32
- Chm (CHM Rab escort protein): Depletion-Enrichment (DE) score 3.31
- Vmn1r171 (vomeronasal 1 receptor 171): Depletion-Enrichment (DE) score 3.25
- Cdk2ap1 (cyclin dependent kinase 2 associated protein 1): Depletion-Enrichment (DE) score 3.11
- Hook1 (hook microtubule tethering protein 1): Depletion-Enrichment (DE) score 3.08
- Tmprss2 (transmembrane protease, serine 2): Depletion-Enrichment (DE) score 3.07
- Dynlt4 (dynein light chain Tctex-type 4): Depletion-Enrichment (DE) score 3.05
- Sarnp (SAP domain containing ribonucleoprotein): Depletion-Enrichment (DE) score 3.02

Cells: primary cultured fibroblast (Mouse cell)
Setup: Timecourse, 17 Days, Reprogramming conditions (5% O2, 2 μM SB431542/Alk5i)
Phenotype: protein/peptide accumulation
